Organism: Homo sapiens
Source: Harmonizome dataset Tahoe Therapeutics Tahoe 100M Perturbation Atlas
Set type: drug perturbation
Association: gene-drug perturbation associations by differential expression of gene following drug perturbation
Measurement: gene expression by RNA-seq

Increased expression (100):
LAMB3, MT2A, MYO1E, EGFR, FTL, FTH1, ITGA2, PLAUR, B4GALT5, NDRG1, LAMC2, TXNRD1, AKAP12, B2M, GAPDH, SDC4, LOC112694756, ERC2, MGAT5, GRB10, IMMP2L, SPAG9, RAB7A, TMSB10, IGF1R,
HSP90AA1, OSMR, HLA-B, TJP1, SAMD4A, EGR1, GPRC5A, WSB1, GPC6, SOX4, VCL, SMURF1, CCL5, EZR, RSAD2, PKM, VIM, PAN3, S100P, SEMA3A, OASL, HLA-C, CSTB, CLDN4, SACK1A,
TANC2, KLF6, GPBP1, ARHGEF12, CAPN2, BMPR2, PPARD, RTN4, MAP4K4, TPI1, ACTR2, ARRDC4, VMP1, RIGI, ACTN4, RAD51B, KDM6A, NFKBIA, NFKBIZ, RCOR1, TPT1, SQSTM1, NCEH1, ISG15, TUFT1,
DUSP5, HIVEP2, EFNA5, HIVEP3, EEF1D, NPC1, CD44, ABHD17C, IGF2BP2, MAGI2, MYO5B, NECTIN2, F3, CAPZB, GOLM1, RBM25, FGFR2, PTPN12, ARFGEF2, SNX9, PELI1, MYO10, ETV6, GPHN, ABI1

Decreased expression (100):
- IGF2 (insulin like growth factor 2)
- CD55 (CD55 molecule (Cromer blood group))
- HSP90B1 (heat shock protein 90 beta family member 1)
- AKAP13 (A-kinase anchoring protein 13)
- KRT17 (keratin 17)
- ACTG1 (actin gamma 1)
- ATOSA (atos homolog A)
- ASPH (aspartate beta-hydroxylase)
- PLCB1 (phospholipase C beta 1)
- ZNF638 (zinc finger protein 638)
- TBC1D8 (TBC1 domain family member 8)
- PDIA3 (protein disulfide isomerase family A member 3)
- MUC16 (mucin 16, cell surface associated)
- GPCPD1 (glycerophosphocholine phosphodiesterase 1)
- ZCCHC7 (zinc finger CCHC-type containing 7)
- DST (dystonin)
- ARHGEF4 (Rho guanine nucleotide exchange factor 4)
- HERC4 (HECT and RLD domain containing E3 ubiquitin protein ligase 4)
- CDH13 (cadherin 13)
- CANX (calnexin)
- CHD1 (chromodomain helicase DNA binding protein 1)
- MBD5 (methyl-CpG binding domain protein 5)
- GFPT1 (glutamine--fructose-6-phosphate transaminase 1)
- PITPNC1 (phosphatidylinositol transfer protein cytoplasmic 1)
- MARCHF3 (membrane associated ring-CH-type finger 3)
- LPP (LIM domain containing preferred translocation partner in lipoma)
- ASH1L (ASH1 like histone lysine methyltransferase)
- SLMAP (sarcolemma associated protein)
- RUNX1 (RUNX family transcription factor 1)
- ARRDC3 (arrestin domain containing 3)
- COPA (coat protein complex I subunit alpha)
- TCP11L2 (t-complex 11 like 2)
- GBE1 (1,4-alpha-glucan branching enzyme 1)
- HSPA5 (heat shock protein family A (Hsp70) member 5)
- RPL9 (ribosomal protein L9)
- PDE10A (phosphodiesterase 10A)
- LIMS1 (LIM zinc finger domain containing 1)
- TMEM165 (transmembrane protein 165)
- CPEB4 (cytoplasmic polyadenylation element binding protein 4)
- WAC (WW domain containing adaptor with coiled-coil)
- FGD4 (FYVE, RhoGEF and PH domain containing 4)
- DSG2 (desmoglein 2)
- CEACAM6 (CEA cell adhesion molecule 6)
- MRPS6 (mitochondrial ribosomal protein S6)
- BNIP3L (BCL2 interacting protein 3 like)
- SLC38A1 (solute carrier family 38 member 1)
- SOS2 (SOS Ras/Rho guanine nucleotide exchange factor 2)
- USP53 (ubiquitin specific peptidase 53)
- FBXL17 (F-box and leucine rich repeat protein 17)
- PTPRK (protein tyrosine phosphatase receptor type K)
- ANXA3 (annexin A3)
- CEMIP (cell migration inducing hyaluronidase 1)
- SVIL (supervillin)
- ITFG1 (integrin alpha FG-GAP repeat containing 1)
- MON2 (MON2 regulator of endosome-to-Golgi trafficking)
- RAB1A (RAB1A, member RAS oncogene family)
- MAP7 (microtubule associated protein 7)
- PHF14 (PHD finger protein 14)
- QKI (QKI, KH domain containing RNA binding)
- DYRK1A (dual specificity tyrosine phosphorylation regulated kinase 1A)
- PIP5K1A (phosphatidylinositol-4-phosphate 5-kinase type 1 alpha)
- RPL31 (ribosomal protein L31)
- PARP4 (poly(ADP-ribose) polymerase family member 4)
- SEMA3C (semaphorin 3C)
- TBC1D5 (TBC1 domain family member 5)
- FAM107B (family with sequence similarity 107 member B)
- ZMYND8 (zinc finger MYND-type containing 8)
- MSI2 (musashi RNA binding protein 2)
- VPS13B (vacuolar protein sorting 13 homolog B)
- CSGALNACT1 (chondroitin sulfate N-acetylgalactosaminyltransferase 1)
- CTDSPL2 (CTD small phosphatase like 2)
- SLC5A3 (solute carrier family 5 member 3)
- FNIP1 (folliculin interacting protein 1)
- ARB2A (ARB2 cotranscriptional regulator A)
- MYO9A (myosin IXA)
- NPM1 (nucleophosmin 1)
- AP3B1 (adaptor related protein complex 3 subunit beta 1)
- AGAP1 (ArfGAP with GTPase domain, ankyrin repeat and PH domain 1)
- ARPP19 (cAMP regulated phosphoprotein 19)
- DOCK5 (dedicator of cytokinesis 5)
- CDC42BPA (CDC42 binding protein kinase alpha)
- RALGPS2 (Ral GEF with PH domain and SH3 binding motif 2)
- DGKD (diacylglycerol kinase delta)
- ANKRD17 (ankyrin repeat domain 17)
- PCM1 (pericentriolar material 1)
- RPL32 (ribosomal protein L32)
- GOLGB1 (golgin B1)
- TVP23C-CDRT4 (TVP23C-CDRT4 readthrough)
- ARFGEF3 (ARFGEF family member 3)
- ARID4B (AT-rich interaction domain 4B)
- FNBP1L (formin binding protein 1 like)
- RPL28 (ribosomal protein L28)
- SLC25A37 (solute carrier family 25 member 37)
- RPS24 (ribosomal protein S24)
- PARD6B (par-6 family cell polarity regulator beta)
- PRKCSH (PRKCSH beta subunit of glucosidase II)
- KDM3A (lysine demethylase 3A)
- MBOAT2 (membrane bound glycerophospholipid O-acyltransferase 2)
- KLF3 (KLF transcription factor 3)
- RAD9A (RAD9 checkpoint clamp component A)

Gene set: Allantoin_NCI-H2122
Allantoin perturbation in NCI-H2122 cell line (Tahoe Therapeutics)
